Set: Genes Up-Regulated In Somato-Sensory Vs Motor Neurons PMID17005859
Species: Homo sapiens
Database: Enrichr library HDSigDB Human 2021
Study: PMID:17005859
Set type: gene signatures collected for Huntington's disease research
Resource: https://www.hdinhd.org/

Genes (80):
- HNRNPA1 (heterogeneous nuclear ribonucleoprotein A1)
- CERS4 (ceramide synthase 4)
- MAGED2 (MAGE family member D2)
- ENPEP (glutamyl aminopeptidase)
- H3-5 (H3.5 histone)
- LUC7L2 (LUC7 like 2, pre-mRNA splicing factor)
- OSER1 (oxidative stress responsive serine rich 1)
- SOX4 (SRY-box transcription factor 4)
- CLCN3 (Cl-/H+ antiporter 3)
- HBA1 (hemoglobin subunit alpha 1)
- GNG12 (G protein subunit gamma 12)
- LETM1 (leucine zipper and EF-hand containing transmembrane protein 1)
- SEC24C (SEC24 homolog C, COPII component)
- CBLN1 (cerebellin 1 precursor)
- CAP2 (cyclase associated actin cytoskeleton regulatory protein 2)
- SNAPIN (SNAP associated protein)
- DCUN1D1 (defective in cullin neddylation 1 domain containing 1)
- SLC13A3 (solute carrier family 13 member 3)
- UMPS (uridine monophosphate synthetase)
- HNRNPA1L2 (heterogeneous nuclear ribonucleoprotein A1 like 2)
- KDM2B (lysine demethylase 2B)
- HBA2 (hemoglobin subunit alpha 2)
- RNF146 (ring finger protein 146)
- TRAPPC5 (trafficking protein particle complex subunit 5)
- TSR2 (TSR2 ribosome maturation factor)
- TNFRSF21 (TNF receptor superfamily member 21)
- FNBP4 (formin binding protein 4)
- CDADC1 (cytidine and dCMP deaminase domain containing 1)
- PLAGL1 (PLAG1 like zinc finger 1)
- DNAJC5 (DnaJ heat shock protein family (Hsp40) member C5)
- HPCA (hippocalcin)
- GRIA1 (glutamate ionotropic receptor AMPA type subunit 1)
- RBBP6 (RB binding protein 6, ubiquitin ligase)
- TAFA5 (TAFA chemokine like family member 5)
- MKRN1 (makorin ring finger protein 1)
- ST6GAL1 (ST6 beta-galactoside alpha-2,6-sialyltransferase 1)
- CPQ (carboxypeptidase Q)
- TADA1 (transcriptional adaptor 1)
- ETS1 (ETS proto-oncogene 1, transcription factor)
- SKP2 (S-phase kinase associated protein 2)
- RRS1 (regulator of ribosome synthesis 1)
- TUG1 (taurine up-regulated 1)
- MKRN4P (makorin ring finger protein 4, pseudogene)
- HNRNPA1L3 (heterogeneous nuclear ribonucleoprotein A1 like 3)
- PDGFRA (platelet derived growth factor receptor alpha)
- MAGOHB (mago homolog B, exon junction complex subunit)
- CASP8AP2 (caspase 8 associated protein 2)
- RAP2C (RAP2C, member of RAS oncogene family)
- KMT5B (lysine methyltransferase 5B)
- DLG5 (discs large MAGUK scaffold protein 5)
- NFYB (nuclear transcription factor Y subunit beta)
- AHCTF1 (AT-hook containing transcription factor 1)
- SST (somatostatin)
- MYO5B (myosin VB)
- PABIR1 (PP2A Aalpha (PPP2R1A) and B55A (PPP2R2A) interacting phosphatase regulator 1)
- HEATR5B (HEAT repeat containing 5B)
- GTF3C2 (general transcription factor IIIC subunit 2)
- TGOLN2 (trans-golgi network protein 2)
- TRPC6 (transient receptor potential cation channel subfamily C member 6)
- SPCS2 (signal peptidase complex subunit 2)
- GSDME (gasdermin E)
- MBOAT7 (membrane bound acylglycerophosphatidylinositol O-acyltransferase MBOAT7)
- SLC25A53 (solute carrier family 25 member 53)
- MPRIP (myosin phosphatase Rho interacting protein)
- PLPP1 (phospholipid phosphatase 1)
- SLC17A6 (solute carrier family 17 member 6)
- NPY (neuropeptide Y)
- MRPL15 (mitochondrial ribosomal protein L15)
- NISCH (nischarin)
- SARS1 (seryl-tRNA synthetase 1)
- MYNN (myoneurin)
- RIOK3 (RIO kinase 3)
- H3-3A (H3.3 histone A)
- CRCP (CGRP receptor component)
- HUS1 (HUS1 checkpoint clamp component)
- DTNA (dystrobrevin alpha)
- ACP1 (acid phosphatase 1)
- NHSL1 (NHS like 1)
- EFTUD2 (elongation factor Tu GTP binding domain containing 2)
- PIGA (phosphatidylinositol glycan anchor biosynthesis class A)
